Gene list: CPC006 SW948 6H-BRD-K94325918-10.0
Species: Homo sapiens
Database: Enrichr library LINCS L1000 Chem Pert
Set type: genes differentially expressed after treatment with a drug or compound
Resource: https://clue.io/

Up-regulated or higher (86):
- ATN1 (atrophin 1)
- ASB4 (ankyrin repeat and SOCS box containing 4)
- BEST2 (bestrophin 2)
- AFF1 (ALF transcription elongation factor 1)
- DNAH9 (dynein axonemal heavy chain 9)
- KARS1 (lysyl-tRNA synthetase 1)
- KAZALD1 (Kazal type serine peptidase inhibitor domain 1)
- CD4 (CD4 molecule)
- SPATA6 (spermatogenesis associated 6)
- LPAL2 (lipoprotein(a) like 2 (pseudogene))
- ESR1 (estrogen receptor 1)
- ARPC2 (actin related protein 2/3 complex subunit 2)
- EP300 (EP300 lysine acetyltransferase)
- ADH5 (alcohol dehydrogenase 5 (class III), chi polypeptide)
- GOLGA2 (golgin A2)
- ABCA1 (ATP binding cassette subfamily A member 1)
- HNRNPH2 (heterogeneous nuclear ribonucleoprotein H2)
- AP2S1 (adaptor related protein complex 2 subunit sigma 1)
- CAPN6 (calpain 6)
- CD44 (CD44 molecule (IN blood group))
- GULP1 (GULP PTB domain containing engulfment adaptor 1)
- TLE6 (TLE family member 6, subcortical maternal complex member)
- ANKRA2 (ankyrin repeat family A member 2)
- SYNRG (synergin gamma)
- ADAM11 (ADAM metallopeptidase domain 11)
- RABL6 (RAB, member RAS oncogene family like 6)
- PKP3 (plakophilin 3)
- GPD2 (glycerol-3-phosphate dehydrogenase 2)
- MARCKS (myristoylated alanine rich protein kinase C substrate)
- RNF34 (ring finger protein 34)
- ERLIN1 (ER lipid raft associated 1)
- ANKRD12 (ankyrin repeat domain 12)
- NCK1 (NCK adaptor protein 1)
- SLC30A10 (solute carrier family 30 member 10)
- AURKA (aurora kinase A)
- PDLIM4 (PDZ and LIM domain 4)
- WSB1 (WD repeat and SOCS box containing 1)
- HLTF (helicase like transcription factor)
- CD93 (CD93 molecule)
- IL17RC (interleukin 17 receptor C)
- OR10J1 (olfactory receptor family 10 subfamily J member 1)
- CSK (C-terminal Src kinase)
- P2RY13 (purinergic receptor P2Y13)
- PTK2B (protein tyrosine kinase 2 beta)
- CACNA1I (calcium voltage-gated channel subunit alpha1 I)
- APEH (acylaminoacyl-peptide hydrolase)
- CDHR1 (cadherin related family member 1)
- GYS1 (glycogen synthase 1)
- CD81 (CD81 molecule)
- HTR5A (5-hydroxytryptamine receptor 5A)
- TRIB3 (tribbles pseudokinase 3)
- CCND2 (cyclin D2)
- TCERG1 (transcription elongation regulator 1)
- APOBEC3A (apolipoprotein B mRNA editing enzyme catalytic subunit 3A)
- MOG (myelin oligodendrocyte glycoprotein)
- ASMTL (acetylserotonin O-methyltransferase like)
- NUP214 (nucleoporin 214)
- C5 (complement C5)
- PLIN3 (perilipin 3)
- CLU (clusterin)
- AQP8 (aquaporin 8)
- ASAP2 (ArfGAP with SH3 domain, ankyrin repeat and PH domain 2)
- CEP97 (centrosomal protein 97)
- NUP210 (nucleoporin 210)
- IL21R (interleukin 21 receptor)
- PRR5 (proline rich 5)
- CDC40 (cell division cycle 40)
- HUS1 (HUS1 checkpoint clamp component)
- APOE (apolipoprotein E)
- SNHG20 (small nucleolar RNA host gene 20)
- CTSE (cathepsin E)
- PRY (PTPN13 like Y-linked)
- HLF (HLF transcription factor, PAR bZIP family member)
- MYO1F (myosin IF)
- ITGA4 (integrin subunit alpha 4)
- ITCH (itchy E3 ubiquitin protein ligase)
- APOBEC3B (apolipoprotein B mRNA editing enzyme catalytic subunit 3B)
- SYNGR3 (synaptogyrin 3)
- HEBP1 (heme binding protein 1)
- IFI44 (interferon induced protein 44)
- NRXN2 (neurexin 2)
- CLN3 (CLN3 lysosomal/endosomal transmembrane protein, battenin)
- PPP2R5A (protein phosphatase 2 regulatory subunit B'alpha)
- CYP1A2 (cytochrome P450 family 1 subfamily A member 2)
- SH3BP5 (SH3 domain binding protein 5)
- RFX1 (regulatory factor X1)

Down-regulated or lower (34):
CRYZ EXO5 CD164 ALDH3A2 PRKACA EXTL1 ZNF512B ADAMTS7 LSR XBP1 ABCF3 PDIA6 SPAG7 ABCC6 TAPT1 SKIC2 GINS1 EED PXN ANKRD36BP2 BMP2K ACTG1 APBB2 ACTC1 ZSCAN5A
RAE1 MYDGF ADCK2 APOE ACYP2 CCPG1 HSPA1A IGFBP2 AP3S2
